# CPC006 U937 6H-4-demethoxydaunorubicin hydrochloride (65)-0.08

Organism: Homo sapiens
Source: Enrichr library LINCS L1000 Chem Pert
Set type: genes differentially expressed after treatment with a drug or compound
Resource: https://clue.io/

Up-regulated or higher (71):
- LHCGR (luteinizing hormone/choriogonadotropin receptor)
- CCL22 (C-C motif chemokine ligand 22)
- MAGOHB (mago homolog B, exon junction complex subunit)
- XBP1 (X-box binding protein 1)
- VIPAS39 (VPS33B interacting protein, apical-basolateral polarity regulator, spe-39 homolog)
- ANGEL2 (angel homolog 2)
- IGFBP1 (insulin like growth factor binding protein 1)
- APOE (apolipoprotein E)
- NPHP4 (nephrocystin 4)
- MLEC (malectin)
- ANO10 (anoctamin 10)
- NOX4 (NADPH oxidase 4)
- PPP1CA (protein phosphatase 1 catalytic subunit alpha)
- GRIN1 (glutamate ionotropic receptor NMDA type subunit 1)
- DDX17 (DEAD-box helicase 17)
- PLEKHH3 (pleckstrin homology, MyTH4 and FERM domain containing H3)
- JPT2 (Jupiter microtubule associated homolog 2)
- ESR1 (estrogen receptor 1)
- DOCK9 (dedicator of cytokinesis 9)
- ZXDB (zinc finger X-linked duplicated B)
- NPRL2 (NPR2 like, GATOR1 complex subunit)
- GNG13 (G protein subunit gamma 13)
- PDIA6 (protein disulfide isomerase family A member 6)
- PRSS23 (serine protease 23)
- DTL (denticleless E3 ubiquitin protein ligase adapter)
- GPR50 (G protein-coupled receptor 50)
- CACNA1D (calcium voltage-gated channel subunit alpha1 D)
- DDAH2 (DDAH family member 2, ADMA-independent)
- CCL25 (C-C motif chemokine ligand 25)
- AAK1 (AP2 associated kinase 1)
- APEH (acylaminoacyl-peptide hydrolase)
- HFE (homeostatic iron regulator)
- PHKA1 (phosphorylase kinase regulatory subunit alpha 1)
- GRM4 (glutamate metabotropic receptor 4)
- KCND3 (potassium voltage-gated channel subfamily D member 3)
- PKP3 (plakophilin 3)
- KLHL27 (kelch like family member 27)
- AMIGO2 (adhesion molecule with Ig like domain 2)
- CCND2 (cyclin D2)
- TM9SF3 (transmembrane 9 superfamily member 3)
- APPBP2 (amyloid beta precursor protein binding protein 2)
- AMDHD2 (amidohydrolase domain containing 2)
- CSF2RA (colony stimulating factor 2 receptor subunit alpha)
- CACNA1G (calcium voltage-gated channel subunit alpha1 G)
- CA14 (carbonic anhydrase 14)
- CYP1A2 (cytochrome P450 family 1 subfamily A member 2)
- ANKRD12 (ankyrin repeat domain 12)
- DUSP7 (dual specificity phosphatase 7)
- FBLN1 (fibulin 1)
- HLA-DOA (major histocompatibility complex, class II, DO alpha)
- HOMER2 (homer scaffold protein 2)
- CDHR1 (cadherin related family member 1)
- AASS (aminoadipate-semialdehyde synthase)
- SMYD3 (SET and MYND domain containing 3)
- AMD1 (adenosylmethionine decarboxylase 1)
- SPAG4 (sperm associated antigen 4)
- AKR1C1 (aldo-keto reductase family 1 member C1)
- PPM1H (protein phosphatase, Mg2+/Mn2+ dependent 1H)
- COPS8 (COP9 signalosome subunit 8)
- FBXL12 (F-box and leucine rich repeat protein 12)
- CDK13 (cyclin dependent kinase 13)
- ANK2 (ankyrin 2)
- PCMT1 (protein-L-isoaspartate (D-aspartate) O-methyltransferase)
- KLF3-AS1 (KLF3 antisense RNA 1)
- CDK18 (cyclin dependent kinase 18)
- FOLH1 (folate hydrolase 1)
- IGFBP2 (insulin like growth factor binding protein 2)
- SMC1A (structural maintenance of chromosomes 1A)
- GABRG2 (gamma-aminobutyric acid type A receptor subunit gamma2)
- GYPA (glycophorin A (MNS blood group))
- PYY (peptide YY)

Down-regulated or lower (82):
- CREB1 (cAMP responsive element binding protein 1)
- IGF2BP2 (insulin like growth factor 2 mRNA binding protein 2)
- SIRT5 (sirtuin 5)
- CAPN2 (calpain 2)
- ARFGAP1 (ARF GTPase activating protein 1)
- ZNF821 (zinc finger protein 821)
- RMC1 (regulator of MON1-CCZ1)
- PSMC6 (proteasome 26S subunit, ATPase 6)
- ARPC2 (actin related protein 2/3 complex subunit 2)
- ZNF862 (zinc finger protein 862)
- CEBPE (CCAAT enhancer binding protein epsilon)
- SKP1 (S-phase kinase associated protein 1)
- PTK2B (protein tyrosine kinase 2 beta)
- BCR (BCR activator of RhoGEF and GTPase)
- HSD17B12 (hydroxysteroid 17-beta dehydrogenase 12)
- SMNDC1 (survival motor neuron domain containing 1)
- BRD4 (bromodomain containing 4)
- ACOT7 (acyl-CoA thioesterase 7)
- RADX (RPA1 related single stranded DNA binding protein, X-linked)
- TFDP1 (transcription factor Dp-1)
- APRT (adenine phosphoribosyltransferase)
- TGM2 (transglutaminase 2)
- ASMT (acetylserotonin O-methyltransferase)
- CLCNKB (chloride voltage-gated channel Kb)
- ZNF83 (zinc finger protein 83)
- CAMK2A (calcium/calmodulin dependent protein kinase II alpha)
- PPP1R15A (protein phosphatase 1 regulatory subunit 15A)
- ZSCAN2 (zinc finger and SCAN domain containing 2)
- C2CD2 (C2 calcium dependent domain containing 2)
- HHEX (hematopoietically expressed homeobox)
- HLA-DRA (major histocompatibility complex, class II, DR alpha)
- ZNF451 (zinc finger protein 451)
- ZNF79 (zinc finger protein 79)
- ASB1 (ankyrin repeat and SOCS box containing 1)
- RGS10 (regulator of G protein signaling 10)
- ARHGAP33 (Rho GTPase activating protein 33)
- PVRIG (PVR related immunoglobulin domain containing)
- ZNHIT6 (zinc finger HIT-type containing 6)
- SGCB (sarcoglycan beta)
- FN1 (fibronectin 1)
- COL8A1 (collagen type VIII alpha 1 chain)
- ITGA8 (integrin subunit alpha 8)
- IGHM (immunoglobulin heavy constant mu)
- HBB (hemoglobin subunit beta)
- DHRS2 (dehydrogenase/reductase 2)
- CDC5L (cell division cycle 5 like)
- SF1 (splicing factor 1)
- COL6A2 (collagen type VI alpha 2 chain)
- DUSP26 (dual specificity phosphatase 26)
- ACTL8 (actin like 8)
- SASH3 (SAM and SH3 domain containing 3)
- ZSCAN12 (zinc finger and SCAN domain containing 12)
- COL4A6 (collagen type IV alpha 6 chain)
- EGFR (epidermal growth factor receptor)
- ADCY2 (adenylate cyclase 2)
- HTATSF1 (HIV-1 Tat specific factor 1)
- ACTG1 (actin gamma 1)
- PPP2R3C (protein phosphatase 2 regulatory subunit B''gamma)
- ZSCAN18 (zinc finger and SCAN domain containing 18)
- DPYD (dihydropyrimidine dehydrogenase)
- CLPP (caseinolytic mitochondrial matrix peptidase proteolytic subunit)
- AZGP1P1 (AZGP1 pseudogene 1)
- DFFB (DNA fragmentation factor subunit beta)
- CASP1 (caspase 1)
- DSCR4 (Down syndrome critical region 4)
- APAF1 (apoptotic peptidase activating factor 1)
- ARMCX6 (armadillo repeat containing X-linked 6)
- ALMS1 (ALMS1 centrosome and basal body associated protein)
- CCDC25 (coiled-coil domain containing 25)
- LHX1 (LIM homeobox 1)
- GATA3 (GATA binding protein 3)
- IGL (immunoglobulin lambda locus)
- HNRNPH2 (heterogeneous nuclear ribonucleoprotein H2)
- GALR2 (galanin receptor 2)
- DAXX (death domain associated protein)
- ZNF783 (zinc finger protein 783)
- PRB1 (proline rich protein BstNI subfamily 1)
- CALCRL (calcitonin receptor like receptor)
- GATA1 (GATA binding protein 1)
- LMO4 (LIM domain only 4)
- ZNHIT2 (zinc finger HIT-type containing 2)
- ASPH (aspartate beta-hydroxylase)
